Organism: Homo sapiens
Source: Harmonizome dataset LINCS L1000 CMAP Signatures of Differentially Expressed Genes for Small Molecules
Set type: small molecule perturbation
Association: gene-small molecule associations by differential expression of gene following small molecule perturbation
Measurement: gene expression by L1000 assay

Increased expression (21):
- 1060P11.3
- ARHGEF12 (Rho guanine nucleotide exchange factor 12)
- CDC42 (cell division cycle 42)
- COL4A5 (collagen type IV alpha 5 chain)
- CXCL8 (C-X-C motif chemokine ligand 8)
- DDX3Y (DEAD-box helicase 3 Y-linked)
- DKK1 (dickkopf Wnt signaling pathway inhibitor 1)
- DNAJC6 (DnaJ heat shock protein family (Hsp40) member C6)
- DUSP2 (dual specificity phosphatase 2)
- EIF1AY (eukaryotic translation initiation factor 1A Y-linked)
- ELAVL1 (ELAV like RNA binding protein 1)
- ELF3 (E74 like ETS transcription factor 3)
- EPHB2 (EPH receptor B2)
- FGFR3 (fibroblast growth factor receptor 3)
- FOLR1 (folate receptor alpha)
- ICAM1 (intercellular adhesion molecule 1)
- KDM5D (lysine demethylase 5D)
- LTBP1 (latent transforming growth factor beta binding protein 1)
- PFKL (phosphofructokinase, liver type)
- UGCG (UDP-glucose ceramide glucosyltransferase)
- ZBTB38 (zinc finger and BTB domain containing 38)

Decreased expression (55):
LYZ, S100A8, SCGB2A2, KCTD12, IGFBP7, HLA-DQA1, NRIP1, MAFB, HLA-DRA, ZNF395, DMD, ADIRF, COL3A1, CSTA, FHL1, ID4, IPO13, FLRT2, UGDH, GJA1, ENAH, HLA-DPA1, POLG2, DPYSL2, DPYSL3,
XIST, MMP2, PDGFC, AZGP1, MKNK1, NDRG1, TLR4, STAR, CRYBG1, TMEM45A, KRT15, MBNL2, ADGRL2, RARRES1, CX3CR1, KRT14, ANPEP, MATN2, SFRP1, DCN, CFI, PIGB, SERPINE2, SPARC, VCAN,
HMGB2, C1orf115, SCGB1D2, NKG7, CPE

Gene list: BRD-K70642949_GSK-2334470_HEPG2_24_h_0.04_um
